Gene set: raloxifene-376
Species: Homo sapiens
Database: Harmonizome dataset CMAP Signatures of Differentially Expressed Genes for Small Molecules
Set type: small molecule perturbation
Association: gene-small molecule associations by differential expression of gene following small molecule perturbation
Measurement: gene expression by microarray

Increased expression (97):
ADAM5, APCS, ARMC7, ASCC1, BCL7C, BCLAF1, BPGM, CACNG4, CCNG2, CCPG1, CDK5RAP2, CEACAM21, CHERP, CHRNA3, CIAO1, CKAP2, CLN3, CTC1, CUL4B, CYFIP1, DUS2, DVL3, DXO, DYRK1B, EDEM3,
EFNA1, ELF4, EPHA1, FGFBP1, FNBP1L, GABBR1, GLG1, GLYR1, GON4L, GTPBP2, HTR6, ID2, INTS15, ITPR2, KCNMB3, KLHL28, KRCC1, LAIR2, LRCH3, LRP3, LRRC23, LUZP1, MBNL2, METTL25B, MID1,
MINDY3, MLLT10, MOCS2, MRC2, NELL2, ODAD2, OTUD3, PCDH7, PCDHB3, PEPD, PGRMC2, PHTF2, PLCD1, PNRC1, PPARD, PPP1CB, PRKAR1B, RAB27B, RGS3, SEC22B, SEC23A, SETD2, SH2B2, SIGMAR1, SLC4A4,
SMARCD3, SVIL, TANK, TESK2, TFPI, TGFBI, TMEM53, TMPRSS2, TRIB1, TRIM23, TRIO, TSC22D3, TYK2, UBOX5, UTY, VAV3, WWOX, ZDHHC17, ZMYM4, ZNF43, ZNF446, ZNF609

Decreased expression (98):
FKBP10, PRR14L, DUSP13B, UNC93B1, USP29, MX1, APBA1, PACS1, SLC9A5, CTSE, IGFBP6, EGR3, SPRR3, PEX26, ASIC4, SCGN, LZTS3, FOLR2, DGCR5, NSG2, MYH7, CRABP1, ZNRF4, HDAC11, ONECUT2,
TASL, MN1, H4C7, TINAGL1, CEACAM4, LOC440895, BMP10, ZNHIT2, ARG1, KCNJ10, EVPL, MAP3K14, FSTL1, GAL3ST4, CCR5, SIAH2, VEGFD, CXCL12, ATP8B1, H1-3, ABL2, CTNNBIP1, GABRB2, CAV3, CRYAB,
CCL16, SUSD4, FOXRED2, MXRA5, CORT, VIPR1, ARPIN, INE1, LHX6, SPAG11A, COPZ2, EXOSC9, LSM14B, TTN, SNORA21, DMBT1, ITK, NPTX1, SNAPC2, TRAC, SETMAR, GAS8-AS1, DLK2, JAM2, LMTK1,
PADI1, H4C11, PRICKLE3, AHDC1, FOXC1, CSF1R, IL6, ZNF652, FANCE, NUP58, GMEB1, MYL5, NOL6, XYLT2, TRAV8-3, ARR3, MYBPC3, KLRK1, DCUN1D2, CDH17, IL2RG, STAB2, HAAO
